Organism: Homo sapiens
Source: Harmonizome dataset LINCS L1000 CMAP Signatures of Differentially Expressed Genes for Small Molecules
Set type: small molecule perturbation
Association: gene-small molecule associations by differential expression of gene following small molecule perturbation
Measurement: gene expression by L1000 assay

Increased expression (78):
- 1060P11.3
- AGR2 (anterior gradient 2, protein disulphide isomerase family member)
- ARL6IP5 (ARF like GTPase 6 interacting protein 5)
- ASCL1 (achaete-scute family bHLH transcription factor 1)
- BEX1 (brain expressed X-linked 1)
- C1QA (complement C1q A chain)
- C1QB (complement C1q B chain)
- CCN2 (cellular communication network factor 2)
- CCP110 (centriolar coiled-coil protein 110)
- CD163 (CD163 molecule)
- CD93 (CD93 molecule)
- COL11A1 (collagen type XI alpha 1 chain)
- DDX17 (DEAD-box helicase 17)
- DHRS2 (dehydrogenase/reductase 2)
- EAPP (E2F associated phosphoprotein)
- EFNA1 (ephrin A1)
- EIF2S3 (eukaryotic translation initiation factor 2 subunit gamma)
- EIF4B (eukaryotic translation initiation factor 4B)
- FABP4 (fatty acid binding protein 4)
- FOXO4 (forkhead box O4)
- GAA (alpha glucosidase)
- GPX3 (glutathione peroxidase 3)
- H2AC6 (H2A clustered histone 6)
- H2BC5 (H2B clustered histone 5)
- HBP1 (HMG-box transcription factor 1)
- HLA-DPA1 (major histocompatibility complex, class II, DP alpha 1)
- IGBP1 (immunoglobulin binding protein 1)
- JUP (junction plakoglobin)
- KLHL24 (kelch like family member 24)
- KRT7 (keratin 7)
- LAMP5 (lysosome associated membrane protein 5)
- LANCL1 (LanC like glutathione S-transferase 1)
- LETMD1 (LETM1 domain containing 1)
- LXN (latexin)
- MAGED2 (MAGE family member D2)
- MAP7 (microtubule associated protein 7)
- MED13L (mediator complex subunit 13L)
- MTSS1 (MTSS I-BAR domain containing 1)
- MTUS1 (microtubule associated scaffold protein 1)
- MXRA5 (matrix remodeling associated 5)
- N4BP2L2 (NEDD4 binding protein 2 like 2)
- NEAT1 (nuclear paraspeckle assembly transcript 1)
- NNMT (nicotinamide N-methyltransferase)
- NOP53 (NOP53 ribosome biogenesis factor)
- PDCD4 (programmed cell death 4)
- PDGFD (platelet derived growth factor D)
- PDGFRL (platelet derived growth factor receptor like)
- PGLS (6-phosphogluconolactonase)
- PIGP (phosphatidylinositol glycan anchor biosynthesis class P)
- POLR1D (RNA polymerase I and III subunit D)
- PRKCH (protein kinase C eta)
- RBP1 (retinol binding protein 1)
- RGS5 (regulator of G protein signaling 5)
- RNF103 (ring finger protein 103)
- RPL22 (ribosomal protein L22)
- RPL31 (ribosomal protein L31)
- RPS11 (ribosomal protein S11)
- RSRP1 (arginine and serine rich protein 1)
- SAT1 (spermidine/spermine N1-acetyltransferase 1)
- SELENOP (selenoprotein P)
- SERINC3 (serine incorporator 3)
- SFRP4 (secreted frizzled related protein 4)
- SMARCA1 (SNF2 related chromatin remodeling ATPase 1)
- SNHG32 (small nucleolar RNA host gene 32)
- SORL1 (sortilin related receptor 1)
- SOX4 (SRY-box transcription factor 4)
- SPEN (spen family transcriptional repressor)
- STK10 (serine/threonine kinase 10)
- TFPI (tissue factor pathway inhibitor)
- TP53I3 (tumor protein p53 inducible protein 3)
- TPP1 (tripeptidyl peptidase 1)
- TRA2A (transformer 2 alpha homolog)
- TSC22D3 (TSC22 domain family member 3)
- TSG101 (tumor susceptibility 101)
- TSPAN4 (tetraspanin 4)
- UGDH (UDP-glucose 6-dehydrogenase)
- VPS13C (vacuolar protein sorting 13 homolog C)
- ZMYM2 (zinc finger MYM-type containing 2)

Decreased expression (59):
- NES (nestin)
- TUBG1 (tubulin gamma 1)
- GPER1 (G protein-coupled estrogen receptor 1)
- TCL1A (TCL1 family AKT coactivator A)
- VRK1 (VRK serine/threonine kinase 1)
- PCOLCE2 (procollagen C-endopeptidase enhancer 2)
- CDC25A (cell division cycle 25A)
- CDC6 (cell division cycle 6)
- MCM10 (minichromosome maintenance 10 replication initiation factor)
- TK1 (thymidine kinase 1)
- TMEM47 (transmembrane protein 47)
- TRIP13 (thyroid hormone receptor interactor 13)
- PLPP3 (phospholipid phosphatase 3)
- CYP1B1 (cytochrome P450 family 1 subfamily B member 1)
- RFC2 (replication factor C subunit 2)
- RAD51 (RAD51 recombinase)
- PKM (pyruvate kinase M1/2)
- TUBB2A (tubulin beta 2A class IIa)
- MCM5 (minichromosome maintenance complex component 5)
- MCM4 (minichromosome maintenance complex component 4)
- CENPU (centromere protein U)
- CD24 (CD24 molecule)
- DNMT1 (DNA methyltransferase 1)
- ABHD6 (abhydrolase domain containing 6, acylglycerol lipase)
- TYMS (thymidylate synthetase)
- FEN1 (flap structure-specific endonuclease 1)
- CTPS1 (CTP synthase 1)
- IGFBP3 (insulin like growth factor binding protein 3)
- MMP12 (matrix metallopeptidase 12)
- ALDH1A2 (aldehyde dehydrogenase 1 family member A2)
- ATAD2 (ATPase family AAA domain containing 2)
- MYBL2 (MYB proto-oncogene like 2)
- PHLDA2 (pleckstrin homology like domain family A member 2)
- MCM6 (minichromosome maintenance complex component 6)
- AK4 (adenylate kinase 4)
- PCNA (proliferating cell nuclear antigen)
- DTL (denticleless E3 ubiquitin protein ligase adapter)
- GDF15 (growth differentiation factor 15)
- SPAG5 (sperm associated antigen 5)
- CEACAM1 (CEA cell adhesion molecule 1)
- GINS2 (GINS complex subunit 2)
- H2AX (H2A.X variant histone)
- MELK (maternal embryonic leucine zipper kinase)
- CDC45 (cell division cycle 45)
- ANP32E (acidic nuclear phosphoprotein 32 family member E)
- SSBP2 (single stranded DNA binding protein 2)
- GEM (GTP binding protein overexpressed in skeletal muscle)
- NOP56 (NOP56 ribonucleoprotein)
- TNC (tenascin C)
- JMJD6 (jumonji domain containing 6, arginine demethylase and lysine hydroxylase)
- DNAJC9 (DnaJ heat shock protein family (Hsp40) member C9)
- ASF1B (anti-silencing function 1B histone chaperone)
- ENO2 (enolase 2)
- CTSG (cathepsin G)
- RANBP1 (RAN binding protein 1)
- RRM2 (ribonucleotide reductase regulatory subunit M2)
- MCM7 (minichromosome maintenance complex component 7)
- TUBA4A (tubulin alpha 4a)
- CKB (creatine kinase B)

Gene list: BRD-K42918627_GSK-2126458_HCC515_24_h_0.04_um
